Organism: Homo sapiens
Source: Harmonizome dataset Carcinogenome Chemical Perturbation Carcinogenicity Signatures
Set type: small molecule perturbation
Association: gene-small molecule perturbation associations by differential expression of gene following small molecule perturbation
Measurement: gene expression by L1000 assay

Increased expression (1000):
FOXO4, WIF1, DNAJB2, UBQLN2, GABARAP, HMOX1, AGR2, P4HA2, GOLGB1, GRN, PIK3R3, CALCOCO1, ABHD4, VAV3, CNRIP1, PHF21A, SQSTM1, SYF2, ULK1, NCK2, ZMIZ1, LRP10, TM9SF3, GSTZ1, NUDT9,
S100A4, HDAC5, DSG2, LPGAT1, FAT1, PROS1, NANOS3, BAZ2B, CIRSR, PTPN6, PHIP, BAG6, ERBB3, UFC1, ST6GALNAC2, USP9X, TTC17, CDK19, INTS3, ATP9A, PIK3C2B, GABARAPL1, PINK1, ATG2A, OSBPL2,
NUCB2, TM9SF2, MAP7, CCDC28A, ITFG1, UBE4B, GCC2, SKIC2, PDXDC1, ECH1, IGF2R, HSPA1A, RGL2, EIF3L, MINDY1, SNX6, TMEM59, HSPA1B, WBP1L, ARID5B, VAT1, PRSS23, SPAG7, ST13, CEBPA,
SLC2A10, TRAK2, OS9, BSDC1, MYLK, FBXW4, LYN, PSG2, LMBR1L, GFPT1, DECR1, TMUB2, SLC35E2B, PBXIP1, RNF103, POF1B, MTCH1, HDLBP, WDTC1, ERCC5, STIM1, PIWIL1, PNRC1, PUM1, ARAP1,
DENND2D, RCN1, CTSA, DDR1, FBLN2, MBTPS1, MYL6B, PDK2, CDPF1, MED23, VPS11, STX5, CRYAB, KLHDC2, ING4, PLEKHS1, HBA1, JAM3, NOP53, ATP6AP1, KCNJ2, DNAJB1, QPRT, ATG2B, APOD,
NUPR1, TSC1, SDCBP, TMEM94, NUMA1, WIPI2, YIPF3, HOXC11, PRAF2, SH3BP5, FIG4, SPSB3, PLA1A, HSPB1, PLAAT3, YIPF1, GDPD5, RRAGC, USP11, ELF5, PDCD4, CTSV, CDKN1B, TMEM45A, LOC128125814,
ACTMAP, SERINC1, TFAP2C, PHF1, EEIG1, ATG14, HERC1, TCF15, NLRP4, IGF1R, KDM6B, PPME1, ARFIP2, PHKA1, CLTC, BCORL1, GIGYF2, KLK1, TSPYL2, PERP, UBE2L6, SSBP2, PRKCSH, MANSC1, IGBP1,
MAGED2, YPEL5, EGF, EML1, RETREG3, HBP1, DKK3, GABRP, PPP1R9A, GPR6, C2CD3, INPPL1, SCPEP1, WHRN, DNASE2B, RAP1GAP, SFTPA2, ROCK1, TUFT1, PLA2G4C, OFD1, ARHGEF10L, MINPP1, NUP133, SMR3B,
LOC122526780, YTHDC1, ARMCX3, LRRC41, UBXN1, ATG13, NBR1, TRIP12, MMAB, PLEKHM2, SLC9A5, PLA2G15, SLC1A6, PLXND1, IST1, CADM1, ATP6V1E1, CTDSP2, CNPY3, AGBL5, ARMCX5-GPRASP2, ZNF384, SRP14, TCIRG1, EP300,
BNIP3L, CCPG1, ROPN1B, CLN3, CLK3, HOXA5, PLA2R1, HSPA8, CRELD1, PTOV1, COG4, OLFM4, APOL1, CHD4, FAM110D, CYB5R2, SIK2, CDIPT, ATG9A, PLCD1, LGMN, NDRG1, CYP4F12, TRIM49D2, FAM53C,
COL21A1, FAM193A, SMPD3, FAM174B, RAB15, DDX42, FUZ, CTSF, APH1B, C6orf89, LMBRD1, STON1-GTF2A1L, P2RX4, CUL4B, DDB2, PMAIP1, VPS39, ZC2HC1C, ORAI3, SMIM29, HSD17B14, JHY, GDAP2, FAM13B, PSG4,
SF3B2, PSG7, ITM2B, LAMP2, VWA5A, PRCP, PSEN1, SOX30, NAV2, UBA52, ZSWIM8, CYP39A1, USP47, MCOLN3, CRISP1, UBXN7, MOCS1, GNAI2, CAPN6, HECTD3, ARID5A, NFKBIL1, PSMD4, ARID4B, KEL,
MYO7A, TSG101, KDM5A, BEST1, PHF3, FXR1, SARAF, TRIM11, IGFALS, MFGE8, RALGDS, OPRPN, TBC1D3G, CALU, GHR, TBC1D15, NADSYN1, KDM5B, NR3C1, CCDC92, TFE3, CTAG2, MCOLN1, SULT1A2, PPFIBP2,
NCOA1, PNPLA2, EMC3, ADAMTS5, VPS50, PLEKHO2, EFNA1, LEP, RDH5, GBA1, WFS1, FASLG, ADGRG1, GSDMB, CALCOCO2, SATB1, PHTF1, EFEMP2, PHLPP1, RETREG2, WDR13, WIPI1, KDM7A, NOTCH1, MYO6,
HEXB, PROZ, WHR1, UBXN6, CUL7, LRRC1, FKBP6, MYL6, ERMAP, MARK4, ZFTA, VPS51, PSG3, UBE2Q1, ERBB2, FCGRT, SYNRG, AGO4, ABCB7, MOSPD2, AMOT, RB1CC1, KLHL21, LNX1, PTPN7,
FAXDC2, CDK5RAP3, ERCC3, HECTD4, USP48, MXD4, EXOC3, OVOL2, INSL4, NISCH, GPR143, WIPF2, PSG5, TRIM62, SLC6A14, UBE2H, FDXR, GABARAPL2, GAGE1, VPS35L, GALNS, APOL2, EN2, GPRC5B, ANKZF1,
MAP1LC3B, ELAPOR1, PNKP, KLHL25, CCS, RPLP2, SLC39A2, DIAPH3, PDIA3, OPTN, VPS9D1, COL15A1, RELB, ADGRE5, PHF8, CRAT, SMARCC2, BTN2A2, WDR26, PDLIM1, H2BC21, INSR, SCCPDH, RABEP2, DOCK1,
UFM1, SLC2A1, PHKG2, COL1A2, FAM8A1, TBX3, DCAF13, AKAP17A, AFTPH, CNTLN, TIMP2, ADAM7, GOLPH3L, PPP1R11, NAGK, EFHC1, ZNF292, NONO, ROM1, CEP162, SIM1, HMX1, MARF1, KCNH2, RAB26,
TESK2, PLIN2, YIPF6, NLRX1, DAPK2, CCNB2, DHX40, DNAJA1, OSBP, PLXNB2, FABP2, PIK3C3, MAGEB3, TUG1, OR7C2, MANBA, LITAF, CACFD1, TRANK1, TSPY2, ARID3A, DNAJB4, RGS9BP, SSUH2, STIMATE,
GRIP2, ITIH5, SLC35F5, SERINC3, PADI2, TERF2IP, RBM22, ZNF446, ZFAND3, EPPIN, KAT2B, HS1BP3, MAGEH1, TMEM254, CRISP3, MED14, INHA, ZNF358, PDE1C, CREBBP, MACO1, PSG6, COL9A2, ROBO1, ELSPBP1,
CX3CL1, CTDSP1, CYTH2, MFSD6, VPS8, GPATCH2L, MAGEB4, PLEKHF1, BECN1, PGAP3, COPG1, CSPG4, FOXN3, GFER, BPTF, RLF, B4GALT4, MAGEA9B, RGPD8, SLCO1A2, CLDN8, RORC, LEFTY1, MEGF8, MAN2B1,
DNAI4, POU6F1, PLA2G6, MAPK13, TRPV4, SRD5A2, NPC1, MAPRE2, ITGAV, STARD3, SLC11A2, EDDM3A, DAB2, SGCE, IP6K1, STAU1, PLCB4, ANXA13, SEC24C, SART1, N4BP2L1, CNNM2, DRD1, DKKL1, TP53AIP1,
CPLANE2, INHBC, LAPTM4A, HECA, FOLH1, MAT1A, JADE3, TM4SF20, GTF2I, MAN2B2, IDUA, EHF, PLPP1, EPHB1, HINFP, ZNF638, DMRT1, RCE1, PIK3C2A, CUTA, TRIM49B, ART4, AAMDC, PLAC1, SETD1A,
SIL1, ZBTB33, SIX6, KLHL24, ARPP21, WIPF1, DAZAP2, HMGN3, CASP9, CYP4F3, LAMP1, ADI1, GRIN2C, COPB2, WRNIP1, GSDMD, CDC25B, DENND2A, SYNE2, SHC2, SEC24B, ACADVL, MYO5A, MMP25, OGA,
DDB1, DMXL1, MKNK2, IFT20, FTH1, ABCB6, TCN1, RIPPLY3, ARFGEF1, KDM4A, CBFA2T2, PAMR1, VPS13C, ARAF, TULP4, EIF4A2, PCDHA10, WSCD1, SNW1, COX7A1, PCBP3, RAB25, GNL1, SDC3, OAZ2,
KEAP1, RAB1B, SOX10, PSPC1, CHD8, VPS52, MMP27, DYNC1LI2, VPS26A, FARP1, DGKE, ARHGEF12, TSPAN13, ASB8, FADS2, SELENOP, NMBR, HIVEP2, PI4KB, NUP62CL, HERC2, PGPEP1, GCC1, VPS41, CNPY4,
CEL, DYRK1B, NINL, AHSA1, ARHGEF5, MAGEA10, S1PR5, RAB13, HSPH1, RHOQ, FAM110A, MROH9, SLC3A1, ACKR3, CCNG2, PLEKHB1, MAGEA8, BCO1, ADAM20, PGAP6, PXDC1, KIF16B, GRAP2, MUC13, TOP2A,
LALBA, KCND1, PRKRIP1, FRYL, KDM3A, ENTPD2, VWF, ABCC5, PTP4A3, REPS2, TMEM212, TSC2, ZNF165, SSR4, KIR3DL3, KLHL4, SULF1, UBE2C, BTG1, BRAF, DIAPH2, YY1AP1, LARP6, TPPP, PHEX,
KIDINS220, DUSP8, RING1, ENGASE, OSR2, HTR6, TACR1, TFCP2, MLYCD, ABCA5, MTMR3, ACTL8, TMEM50A, YPEL1, CLSTN3, PLCB1, AP1G1, DEPP1, UBA7, CCL21, ZNF536, CNPPD1, TAS2R1, ZNF212, BRS3,
ASPM, PIGQ, DMPK, CHMP2A, OSER1, KDM2A, DLX5, ANGPTL2, WNT11, KIF2C, JUND, GNS, MAP3K12, GRB7, RND3, TCF25, SLC5A3, ST14, RFX7, CSNK2B, DRAM1, BMX, PDE1B, AKAP9, PHYHIP,
GAK, MOSPD1, CATSPERH, BRD8, CDK18, MEGF6, ZXDB, LMF2, HSPA6, HSP90B1, SYNM, TGFBR3, GOLGA4, ANO3, TP53BP1, DNAJC4, EIF3H, PCDHGB5, COLGALT2, CANT1, OR3A3, MMUT, ARHGAP17, LGALS7B, GJC2,
DHRS3, GNLY, CASP7, CFTR, PIGU, TSGA10, ERO1B, RPS6KA5, CCDC9, LHCGR, GLRB, TIE1, TTLL10, ADGRG6, UBR2, KIF4A, DCTN2, MKRN1, DNAH7, GPX4, GAB2, ZNF227, PTCRA, ITPR2, ERV3-1-ZNF117,
GDF5, GRHL2, DYNLRB1, IRF6, IGFBP3, PKD1, RUFY1, KIF17, WDR44, BRWD1, SLC2A4, OVGP1, ECE1, TMEM8B, SEMG1, LOC102723713, GRIA1, EIF4B, PYHIN1, ADGRD2, MORF4L2, TPST2, ZMIZ2, CAB39L, NRG2,
TECPR2, FAM114A1, ZFTRAF1, RBM5, MAGED1, MED13, CNOT1, JMJD6, B3GALT5, BCL11A, EVA1B, RBMY1J, GABRB3, NXF2B, SUN2, RBM4B, ILRUN, TBC1D17, KCNK10, H1-5, ZNF155, WNT6, TEAD3, GYPB, GYPE,
GPR137, IDS, STX12, DEFB126, DYSF, KCNJ4, ITSN2, PSMB4, GID4, DDR2, SPATA31C1, HEXA, CRYBB1, CLCN6, TNFRSF10C, NUCB1, FMOD, CHRNA3, CORT, HS3ST3A1, TMEM144, RPL38, SMG5, RTN4, HMGCL,
PLOD1, TMEM258, MEIS2, OSBPL9, NGFR, CANX, COL11A2, POC1B-GALNT4, MUC3B, LCAT, MBNL2, ACAD10, PSG9, ALX3, WBP2, MPG, ZNF510, DNASE2, STX8, ATOSB, CLCN7, MYO1D, EIF2AK3, APBB1, SGCA,
TSNAXIP1, SIRT2, PHF10, KRT2, VIPAS39, SPG7, RHBDF1, CPLX3, TOPBP1, TRPS1, TAAR2, HOXA6, EZH1, FURIN, HEY2, GAL3ST4, ZC3H11B, DDOST, ALOXE3, ATF7IP2, CLSTN1, ATP6V0D1, ELAVL3, P4HA1, MAP2K5,
GPR176, IQSEC2, IRS4, CTAGE1, TP73, POMT1, KRT9, TRAM2, NCSTN, BLOC1S1, TET3, RFX3, SOX3, FRY, OPRD1, PMM1, UBXN4, AP5Z1, RBMXL2, DMTN, SAP30L, PCDH1, HSPB3, SPINK1, KIRREL1,
SEC62, TAPBPL, PPIL6, WDR83OS, ZNF112, FLRT1, VNN1, CDKN2B, PCBP2, DNASE1L3, PRKCD, RSF1, NFE2L1, LY6G6C, TPD52L2, DST, ATP2A3, DENND4C, CD5L, RNF10, SLC49A3, STAT2, ATP6V1B1, CFHR5, BTN2A1,
PLXNB3, PPM1E, GSTM3, HSPB7, HSD17B1, GNE, CRNKL1, BSN, ACD, ZNF711, CYP26B1, TFIP11, SYT12, VPS54, SAP130, BBS9, SEMA5A, SUCO, MSI1, VTI1B, HTR2C, TAX1BP1, CIB2, ADARB2, ADAM28

Decreased expression (1000):
TMEM109 FABP5 CYCS MYC TSEN2 RUVBL1 C1QBP RPIA MSN TIMM9 POLE2 MRPL12 CD320 EBNA1BP2 ACOT9 PPRC1 NOP16 CDC45 MRTO4 PSMG1 DPH2 PDSS1 NOLC1 PAFAH1B3 PCNA
CBR1 SLC25A32 ELOVL6 CCND3 TXNDC9 MCM3 ABCE1 TIPIN FAM216A CDK4 CISD1 BCS1L NME1 ENOPH1 ACOD1 BYSL SIGMAR1 IPO4 SLC35F2 NPM3 PYCR1 SRMS EEF1E1 RRS1 PAK1IP1
ADRB2 NXT1 MTERF3 NUP93 EZH2 PYGL FASTKD3 TIMM23 PGAM4 PUS1 MSMO1 POLR1G MRPS2 PFAS PRPF4 PUS7 DCTPP1 PARP2 MAK16 AIMP2 TRMT61B POLG2 PRMT5 MRPS7 GEMIN4
WDR12 SPPL2A UCHL5 PWP2 MRPL15 GART MTFR1 PYCR3 PSME3 RPA3 CDCA4 MRPL39 MRPL16 GRPEL1 RABEPK MRPL35 TWNK CCDC86 DDIT4 MTPAP GTF2E2 LOC128966622 LCMT2 ENTR1 HSD17B10
OGFOD1 POLR2K MRPL3 DCK CENPX RPP40 NAT10 GLRX2 PA2G4 OXLD1 IER3 ATP5MC1 RIOX2 PRMT3 FOSL1 GTF2A2 TARBP1 BOP1 RIOX1 WDR43 GNL3 NHP2 NDUFAF1 POLE3 GCSH
CUTC ICAM3 POP7 TFB2M FTSJ1 UBE2G2 IFRD2 CYREN SELENOT PFN1 MRPL58 NFIL3 SUV39H1 TMEM126B RMI1 PRMT1 MYBL2 WDR77 DKC1 DNTTIP2 BRIX1 PARP1 SLC37A4 PMS1 CLPP
G3BP1 METTL1 NLE1 PAGR1 DCTD FXN MRPS16 SDHB AARSD1 TMEM267 PALB2 OXA1L INTS12 SDHAF3 ZNF274 ANXA2 DUSP6 TIMM8B GINS2 UBE2N NDUFAF4 MRPL17 TTC4 MCM10 AGPAT5
LSM6 PYDC1 MIS18A DUSP4 NOL11 MAT2A ELAC2 XPNPEP1 COA7 FKBP5 NIP7 GMFB JPT1 TIPARP SSR3 CFAP298 CRLF3 PDF PSMA3 CDC6 VRK1 SMYD2 TRAPPC4 MPHOSPH6 EIF4E
POP5 NDUFB6 LIPT1 AK8 SLC5A6 DUS1L ALDOC COASY NOP56 NLRP2B MCMBP ANXA7 PPARG SRSF2 ITGAE TMX1 APOO TEFM PPY TRIP13 TMEM160 AUNIP ETV4 GFOD1 CEP83
EXOSC5 CLN6 IARS1 MTHFD1 GEMIN2 TK1 POLR2I ADH5 MRPS31 POLR2H SPRY4 CTPS1 DSN1 OSGEPL1 MRPL42 WDR3 SLC2A6 GADD45GIP1 ISOC1 MAD2L1 TMEM177 KIFBP AK2 EXOSC4 PREB
TUBG1 DONSON NAE1 MCUR1 TOMM40 MYCBP RRP7A LYPLA1 HMOX2 LSM7 RUVBL2 SDAD1 RRP9 COQ2 RFC2 FEN1 NAA15 NOC3L ASB13 PAICS ZBTB24 FJX1 RRP15 GEMIN6 ZNF593
GTPBP3 EREG STMN1 MECR POLR3K POGK SLIRP ADSL TRIM27 NUP54 GMPPB PCCB TFB1M RRP1B SS18L2 AGMAT HPS6 CCNA2 TCTA ABCF2 APEH HSPA14 ALG3 DAZAP1 MCUB
DTL DNAJC9 LIAS LBR NUP85 TMEM185B ANAPC10 LBHD1 MCM6 DLAT NTAQ1 SRSF3 TIMM13 PGRMC1 DTYMK SUPT16H NOL8 EXOSC9 SNRPG ACY1 COMMD8 PAM16 NME6 USP1 PDCD5
RXYLT1 RSU1 RFC4 RWDD2B AK4 MRPL4 PLGRKT APEX1 GPN3 OXSM TNFRSF12A SRSF7 NDC1 MAPKAPK3 MRPL46 UBIAD1 COX10 SRRD GYS1 MTRR SURF2 WDR74 CENPS-CORT LINC02762 OIP5
PSMA4 NCLN HAUS7 TRAP1 CETN3 POMK IFIT5 TMEM147 ANAPC1 GET3 EMC6 ARHGDIB EXOSC2 EGR1 CNIH1 CAB39 GTF2H2C DPM2 PUM3 USP39 DHODH EEF2KMT MOGAT2 TIMM17A NUDT6
EIF2S1 HMGA2 IMPDH1 POLR2D DIMT1 MSTO1 AASDHPPT PDCD11 COG7 AKAP12 GATC HNRNPAB QTRT2 CHST10 NEK4 HDHD5 MRS2 NDUFAF3 TIMM8A PNO1 PLXDC2 ISG20L2 RNPS1 SETMAR DNPH1
CSTF1 PNPO DDX10 PPA1 SNRPD2 RBFA TIMM10 IMP4 IMPA1 TAF9 PPA2 NOAZFP DNAAF2 RPUSD2 SH3D19 STOML2 PCDHB11 AP3M2 POLA2 ADO VCPKMT LSM4 CHAF1B LRRC40 AP1S1
EHD4 RPRD1A NARS2 NUBPL COA4 THUMPD2 GADD45B SLC20A1 RAN URB2 CCT5 MRPS34 WDR18 FASN RIDA PUS7L EIPR1 PPP1R8 BICD2 LRFN4 POLR1D DNM1 COPS4 ERCC2 HIGD1A
FXYD5 MKRN2 NFKBIA TOE1 PPP1R14B TTI2 YRDC COQ3 MCAT SYPL1 UBE2NL DDX28 GINS4 MRM2 VBP1 TTI1 ARHGDIA DUT PSME2 HEATR3 HLF TMEM33 PAXIP1 AK6 DDX39A
PTCD2 IRAK1 POLR3G CDC7 ADISSP GINS1 CDKN3 NPR2 UPP1 UQCR10 ABT1 TSR1 TOMM6 ELAVL1 RPP25 GRB2 APRT PSMC3IP TRMT11 ATP5F1D SNRPA1 STARD7 MIS12 GRSF1 OASL
RITA1 POLR1E TTLL12 LDHD HADH EMG1 MCM5 RAP1GDS1 BCAP29 THOC7 RPL39L EMC8 RPP38 LRRC20 ASF1A TUBGCP5 ISOC2 UCK2 ZNHIT2 GAR1 PALS2 DSCC1 UTP6 HNRNPD PCYT2
MRGBP POLD2 ZNF22 SMARCA4 COL4A1 CEP170 MT1E NDUFA7 PFDN2 CSTF3 MDN1 COMMD10 RFC5 LSM2 TMEM50B ACLY MRPS35 DUS4L ERCC6L SYNCRIP TMX2 TASOR2 PLEKHJ1 ZNF587B SUMF2
DDX56 CDT1 PSMD14 NAA10 ITGB3BP CSE1L LEPROTL1 CAPN2 NIT2 VDAC3 GPD1L SLC27A5 TARS1 IGF1 CDC25A CYTL1 STAC AFG2B HSPBP1 LRP8 KLF2 MRM3 FASTKD2 GALE DDX46
TRA2B TTC19 TIMM44 PSMD12 METTL18 ASNS ALG5 SPON1 UQCRFS1 GALNT14 ATAD3A HTD2 CAAP1 CLOCK SNRNP40 GTF2E1 YARS1 ITGA6 RNASEH2A GPS1 CENPU INSIG1 SMYD5 TDP1 DNMT1
SNRPF PPM1G LETM1 AP1AR DBR1 ATP5PO TTC27 NT5DC2 ACYP1 MRPS17 NDUFB3 SNRNP25 MIURF HMGN4 TCFL5 G6PC3 EIF2B3 GTPBP4 TIAM1 COG2 SNRPB SSNA1 PEX3 GALP NEFM
UROS TUBGCP4 HGH1 TRIB3 HSD17B8 RRAGA CSTF2T FAAP100 TUFM FASTKD1 ZNF146 EIF3J FARS2 TCERG1 MEMO1 EVI2B CCDC59 TRIM14 CEBPZ REEP5 ACOT7 POLR3F CKLF-CMTM1 UTP20 FLVCR2
BCCIP EPRS1 TBC1D2 GUF1 TMPO PRPF19 CLPX HNRNPF BAG2 PRDX4 TMEM208 POLA1 COQ4 MCL1 UTP3 SDHD TBP BRCA1 SMN2 SNX10 SAE1 JADE2 NUP62 MRPS10 NAV3
MRPL34 MAPKAPK5 ANP32E SLC25A11 LSM5 PBK BDH1 SLC25A16 LYRM4 SNAPC1 CMC2 TEX10 ZNF551 ZNHIT3 SRGN ZWILCH RPL26L1 METTL8 ETV1 PSTPIP2 AURKB FKBP14 EMP1 AASS SRD5A1
IL4R HNRNPDL ECM2 SACS NUP107 TMA16 NDUFB2 PDCL3 KANSL2 MAPK9 DOLK FAH PITPNC1 NUP205 ZNF783 DHX35 CILP INPP5F PPP2R2A PES1 ASL MCM4 CTNNAL1 MTG1 SLCO1B3
UBE2M EXOSC8 UNG IFIT1 PTPN12 TMEM14A WDR4 PSMA6 CDC123 CEP15 ITPA RNF139 THBS1 DSE SRPRB RNF170 MTO1 ARPC5 ATP5F1C ABHD10 HEATR1 CCDC51 LIPG NCS1 NOL7
UMPS DENR VARS1 FLAD1 NOP2 SLC39A4 SNX11 TUBA3E URB1 TFAM TOMM22 CCT2 ELOC PSMD5 KANSL1 CSTA CYP2R1 UBE2V2 DHFR COLGALT1 PRKAR2A YWHAH SKIC8 TMEM43 CDC42
SLC25A12 TUBA1C SFXN1 PRR3 TBCCD1 FAM174C LOC124905557 ERH SLC25A10 NUP37 LDLR MRPS22 SSBP1 ARMCX5 PHB1 THAP1 DARS2 LSM1 IFITM3 PTCD3 SLC25A15 LACTB2 GSTO1 ZFP36 IARS2
CCT7 MAP2K1 TBCC NELFCD YEATS4 RMDN1 NAA35 MMS19 FGFBP1 ARIH2 AP5M1 TEAD4 ADPRM MIOS SEH1L BCAR3 HIRIP3 EIF5B RAB5IF RSAD1 CWF19L1 SNUPN FARSA PDCD10 GTF3C4
LAPTM5 TUBA4A NOP14 TYW2 HDAC2 METTL2A THAP7 ZNF23 HERC5 SLC1A3 PSRC1 DCLRE1B RFC3 ASDURF EVI2A NAMPT DUSP2 ENDOG TMEM14B OSGEP POLD1 MOCS3 SNU13 ANXA3 RPS6KA4
IDI1 HAT1 GLIPR1 BZW1 TPGS1 AEN PDCD2 SLC43A3 NFKBIB SNAI2 DUSP5 UXS1 EIF4A3 BNC2 KRI1 SEPHS1 PFKP PTER NUTF2 ORC6 RNASE7 EPCIP HLA-DRB4 DDX18 TNFAIP8
PLAC8 LARP4B MAP3K14 OGFRL1 ERAL1 IMMT AHR CLUH CCNB1IP1 BCAT1 CDC23 FBL NUDT1 OAT SINHCAF DDX19A RHOA EIF3B UTP25 GPN2 MNAT1 PHACTR4 U2SURP RNF126 BCL7B
ATRIP ARMC6 ADORA2B INTS13 NUP42 NDFIP1 AIMP1 PAQR3 SEC23A IFI44 PTS NELFB TSLIG3A SRSF10 NELL2 LYRM2 PRPF31 TRAPPC13 COL10A1 F8A2 SCD MAPK1IP1L ZBTB16 DNA2 BARD1
POLR1F STOML1 LOC102724023 ZNF518A VASP ACTR5 FADD AKAP11 AVEN LOC128966610 AQP4 ETFA MRPL37 NOP10 LYRM1 LOC128966597 SPOUT1 ATG3 GPHN AMDHD2 DHRS11 TMEM38B MAPKAP1 IGFLR1 WDHD1
DDX51 BOLA2B ORMDL2 MED7 RFWD3 SAC3D1 MPHOSPH10 NUFIP1 CNOT9 SMYD3 PMPCA TUBA1B C1QTNF3 CBX3 MBIP SMAGP TENM4 UTP18 DCXR ZBTB25 TFDP1 LIF MID1IP1 CHL1 PVR
GOLM1 BHLHE40 CGRRF1 MAPT COX11 GNA12 GFUS RBM28 KAT2A U2AF2 ABRAXAS2 GPR183 MRPL23 HLA-DRB3 HEMK2 FPGS TEX30 SLC17A6 DBF4 ENO1 ISCA1 OXSR1 ATP5MC3 GTF2H4 UBA3

Gene list: CRCGN015_MCF10A.WT.HP_24H:G15
tanespimycin 1.11 um perturbation at 24 h in MCF10A.WT.HP (Carcinogenome)
